Organism: Homo sapiens
Source: Enrichr library LINCS L1000 Chem Pert
Set type: genes differentially expressed after treatment with a drug or compound
Resource: https://clue.io/

Up-regulated or higher (110):
EPS8L1, CALU, DIPK2B, TM4SF1, ATP8B2, EPS8, PMP22, NR2F6, AARS1, KCNK5, ADD3, EHMT1, DYNC1LI2, KLHL9, ABHD2, HTR3A, TEP1, HLA-DRA, NRIP3, ASPN, LMAN2L, TCF3, CCDC92, RARB, PKLR,
NPBWR2, NRG1, LOC100507009, BTD, NR0B2, MLLT11, IGHM, BGN, BLTP1, IFNAR1, WNT7A, HMMR, NR0B1, ALDOA, HTR5A, STK39, CYP2A7P1, PIGF, KRT5, CDKL3, ENPP1, IPO7, ADCK2, TMEM230, KLHL20,
TAOK2, NT5C, WSB2, DECR2, KBTBD11, CDC14B, AZGP1P1, LOC440792, ESR1, PRY, KHDRBS3, LST1, P2RY14, TOR1AIP1, LOC440434, APMAP, MAGI1, NPEPL1, ERAP1, PNLIPRP2, ASXL2, ZKSCAN5, NUDT21, CXXC1, ITGB3,
KAT7, ST3GAL6, CD86, DEFB1, CXCL2, OGT, GRM1, CDC40, MCTP1, XIST, NPAS1, DNAI2, CD40, CAPZA2, LMBR1L, INVS, IQSEC3, CCHCR1, JMJD7, NOX4, IL21R, RPA1, IL12A, REEP4, TMEM106C,
KIF22, FRMPD1, RBMX, CEBPZ, ATP2A3, PMPCA, ARID4B, BBS4, AP3S2, PRELP

Down-regulated or lower (57):
- ARHGAP35 (Rho GTPase activating protein 35)
- ACYP2 (acylphosphatase 2)
- DNAH17 (dynein axonemal heavy chain 17)
- RRN3 (RNA polymerase I transcription factor RRN3)
- ADH7 (alcohol dehydrogenase 7 (class IV), mu or sigma polypeptide)
- C3 (complement C3)
- CAT (catalase)
- RAB11FIP2 (RAB11 family interacting protein 2)
- ASMT (acetylserotonin O-methyltransferase)
- EHD1 (EH domain containing 1)
- CEP85 (centrosomal protein 85)
- KXD1 (KxDL motif containing 1)
- ESR1 (estrogen receptor 1)
- CALD1 (caldesmon 1)
- ALDH6A1 (aldehyde dehydrogenase 6 family member A1)
- PTPRJ (protein tyrosine phosphatase receptor type J)
- DNAJC7 (DnaJ heat shock protein family (Hsp40) member C7)
- DNAAF2 (dynein axonemal assembly factor 2)
- DSG2 (desmoglein 2)
- FN1 (fibronectin 1)
- SLC19A4P (solute carrier family 19 member 4, pseudogene)
- CTNNA1 (catenin alpha 1)
- FBXO38 (F-box protein 38)
- HEMK1 (HemK methyltransferase 1, mitochondrial release factors N(5)-glutamine)
- RFC2 (replication factor C subunit 2)
- ATRN (attractin)
- UBE2J1 (ubiquitin conjugating enzyme E2 J1)
- ARL4C (ARF like GTPase 4C)
- HESX1 (HESX homeobox 1)
- GDI2 (GDP dissociation inhibitor 2)
- ACTN2 (actinin alpha 2)
- PTPRO (protein tyrosine phosphatase receptor type O)
- DUSP4 (dual specificity phosphatase 4)
- APEH (acylaminoacyl-peptide hydrolase)
- CEACAM1 (CEA cell adhesion molecule 1)
- FERMT2 (FERM domain containing kindlin 2)
- BEX4 (brain expressed X-linked 4)
- CASP6 (caspase 6)
- ETHE1 (ETHE1 persulfide dioxygenase)
- IPO13 (importin 13)
- CIB2 (calcium and integrin binding family member 2)
- GJD2 (gap junction protein delta 2)
- DOCK6 (dedicator of cytokinesis 6)
- PLEKHM1 (pleckstrin homology and RUN domain containing M1)
- ARMC9 (armadillo repeat containing 9)
- GHITM (growth hormone inducible transmembrane protein)
- BABAM2 (BRISC and BRCA1 A complex member 2)
- RSRP1 (arginine and serine rich protein 1)
- ATF7IP (activating transcription factor 7 interacting protein)
- BFAR (bifunctional apoptosis regulator)
- AGO2 (argonaute RISC catalytic component 2)
- KEAP1 (kelch like ECH associated protein 1)
- BCAP29 (B cell receptor associated protein 29)
- VCAN (versican)
- CCHCR1 (coiled-coil alpha-helical rod protein 1)
- TIMM9 (translocase of inner mitochondrial membrane 9)
- OR1D2 (olfactory receptor family 1 subfamily D member 2)

Set: CPC006 SKLU1 6H-arg-csc-91-10.0
